RERE
Homo sapiens, Harmonizome dataset CM4AI KOLF21J CRISPRi Gene Perturbation Atlas

arginine-glutamic acid dipeptide (RE) repeats. This gene encodes a member of the atrophin family of arginine-glutamic acid (RE) dipeptide repeat-containing proteins. The encoded protein co-localizes with a transcription factor in the nucleus, and its overexpression triggers apoptosis. A similar protein in mouse associates with histone deacetylase and is thought to function as a transcriptional co-repressor during embryonic development. Multiple transcript variants encoding different isoforms have been found for this gene. [provided by RefSeq, Jul 2008] (NCBI Entrez Gene Database, 473)

Set type: gene perturbation
Association: gene-gene perturbation associations by differential expression of gene A following perturbation of gene B
Measurement: gene expression by RNA-seq

Increased expression (218):
LCN1 FMR1NB GATA3 VCX3B SCN2B CSAG3 CROCC2 KY CELF6 COX20 SPX GCOM1 GJA5 SULT6B1 MYPN LCN12 C9orf57 TEX36 SERPINB5 CRH HAMP GAGE10 PTCRA GCNT3 LGALS2
VSX1 PTGS2 PRDM12 ACOT12 COL15A1 LRRC73 CPB2 RNF183 OR14A2 MAGEC3 CD33 KRTAP13-4 NPR3 SPATA22 TBX10 RNASE6 NDP NLRP3 NMUR2 MS4A3 GATA2 GPRC5D ZPBP2 SLC9C2 SERPINA10
S100P COLEC10 FGD2 INSRR KLRF1 ADAMTSL4-AS2 FOXL1 SCRT2 OR2A1 OR2A7 RHOXF2 C5orf52 VSX2 IRF8 SERPINA12 IGFL3 HEATR9 TRIM73 ARSF LRRC72 TARM1 IL1R2 TUBB8 PAX9 OR2J2
MUC5B LRRC56 SKOR1 GJA10 BLNK PEAR1 CLDN22 ERVFRD-1 ANGPTL3 MUCL3 TAAR1 CCN6 ZC3H11D CWH43 FBXO47 C8orf74 CHI3L1 CCL19 MUC17 FAM237B SNAPC1 RANBP3L APOC4 KLF2 TAS2R50
SLC17A8 PTHLH TBXT SEPTIN12 EOMES SFTA2 WNT10B CFAP206 MPIG6B CBLIF LDLRAD1 SLC25A31 RGS8 PSG2 OTOP2 IP6K3 DLX5 B4GALNT1 TIGD3 EBF3 PTGIR IQCF1 OR13A1 TRIM31 LIMS3
FUT6 MT1M MMP1 PIRT CLCA2 LCP2 GCM2 SYTL4 IL10RA SAG BPIFC AMDHD1 GPR50 SLC1A7 SLC2A7 CXCR6 CRYBB2 TLE7 TNR SEPTIN14 MCHR1 ROPN1B ZNF132 ANGPTL5 NGB
OR6F1 STMN4 HOXC10 FNDC8 TMPRSS11E NXPE1 CACNA1C RUNX1T1 EPHX4 ACTL6A BOP1 TSPAN15 ZNF415 CCDC85B GABARAP EVC2 TIPE1 STAB2 ISOC1 GPN2 CDC25A C9orf43 GOLGA8A NDUFB5 HAL
C2CD4B CCDC18 EDN3 ZNF600 ASXL2 RBPJ CHRNA10 TFAP2A PITRM1 DAPK2 WNK2 ESRP2 KMO GDPD3 KDM7A DOCK4 CKB HDAC8 DHTKD1 LRRC4B ANKUB1 INHBC IQCJ RAD51AP2 HYKK
FAM107A RPH3A SLC22A5 PPP1R10 BLTP2 SLC27A1 AMZ2 HDHD3 PHACTR4 MGST1 SPATA21 LMTK1 FANK1 SIK1 GINS4 MRPL27 CHMP3 TRIAP1

Decreased expression (96):
RAPGEF5 FYB2 PTCHD4 CCDC177 UBL3 DQX1 LCN10 GLIPR1L2 CSMD3 KCNC2 ABCA2 TMIGD3 PRAM1 ALOX15B C16orf54 VPREB3 VASN GRXCR2 TDRD10 PLCZ1 CIROP TTC29 OPTC SMIM36 ZAN
PRPH2 ZNF226 ABCC3 HLA-DOB PLEKHF2 LRRC19 AKR7L SPAM1 TCF25 ACSL5 TSPAN2 FAM24B ZNF680 MDM4 CASP10 NBN ZKSCAN8 TMEM38B NOD1 SLC26A5 RERE FGF20 C17orf100 EBF4 IRF2BP1
AXDND1 APOOL PIPOX SLC2A3 PRICKLE2 ZNF273 CEP83 CRTC2 SUGP2 NPY DTD1 ANO2 JUND AP2M1 MAP3K13 TRIM41 ESYT3 FAT2 PREX1 CACNA2D4 GPRASP1 CLEC4G OTX1 MSANTD1 COX7C
HTR1D CLSPN EIF3E TAOK2 CORO2B WDR93 SSPN DIS3L2 CCR10 SERPINE3 CFAP61 LCN2 PPP3CB HSPG2 PHYH LMCD1 CD9 PXK SLC2A11 SNTG2 TUFT1
